Organism: Homo sapiens
Source: Enrichr library TF Perturbations Followed by Expression
Set type: genes differentially expressed after knockdown, knockout, mutation or overexpression of the named gene
Resource: http://www.ncbi.nlm.nih.gov/geo/

Up-regulated or higher (349):
FCN1, OGT, KLF13, CSF3R, RTN3, ACTR2, HMGCS1, FPR1, PDCD6IP, DICER1, CARD8, GRK6, RASSF2, ORM1, HIPK1, HSD17B11, CD24, PRSS57, SPTB, ARHGAP30, ROCK1, MGAT4B, MYO9B, PECAM1, PTP4A2,
NACA, B2M, GCA, PLCG2, HPS1, PPP1R12A, RAB7A, MXD1, MTND2P28, SDCBP, SLC25A37, MCEMP1, DOCK8, SLC44A2, NISCH, LYZ, HEXB, MAN2A2, MOGAT1, CFLAR, GSN, UBR5, TIMP2, MPO, ARPC3,
APLP2, ANXA11, TLN1, FGR, HNRNPUL2-BSCL2, MAFG, GRB2, SF3B1, MT-ND6, ELANE, CFP, APMAP, TFRC, ACTN1, LILRA2, MYL6, CD68, PREX1, NCF1C, TM9SF2, HLA-E, CXCR4, MS4A3, MYB, G6PD,
P2RY8, EIF1, KDM3B, USP24, LAMP2, LASP1, CYBB, LTF, VASP, WASHC2C, SON, ACTN4, NFAM1, TPP1, MACROH2A1, CFD, NCF4, CTSD, STOM, HBG2, CEBPA, MTRNR2L12, LTB4R, PTPRC, CAT,
ADD1, CAP1, CD44, RIN3, MLC1, ARHGDIB, LITAF, RPS4Y1, DEF8, VIM, PRKAR1A, ACSL1, BIN2, TYROBP, NOTCH1, PCBP2, SERP1, CKAP4, MAN2B1, HOOK2, MT-ND5, S100A6, MT-ATP6, THBS1, SERPINB1,
TOX4, PRAM1, FAM107B, CD46, PRRC2A, PIK3R5, VPS13C, MNDA, MTRNR2L1, NKG7, SPI1, IL17RA, AHNAK, MT-CO2, ARPC5, RAB5B, LSP1, KBTBD11, EHD1, SYK, MYO1F, CTSS, PTPN6, CHI3L1, CD63,
GNS, IL1R2, FTL, GTF2I, AZU1, MT-ND4, ACSL4, HERC2P2, PGLYRP1, ARL8B, MT-CO1, DLEC1, GNAI2, ATP6AP1, ATP6AP2, MTRNR2L8, TMBIM6, ATG16L2, NIN, FKBP5, TGFBR2, MANBA, SLC4A1, LAMP1, DAZAP2,
AGPAT2, STXBP2, TBC1D14, GRN, FNDC3B, ITGAM, NBPF19, SRRM2, P4HB, DNAJC5, EMB, LDLR, SIRPB1, SREBF2, TNRC18, ARPC1B, NCKAP1L, ATP6V1B2, FUCA1, MYH9, DDX5, S100A8, ARAP1, PLP2, PIK3AP1,
CTSG, DOK3, SNRNP200, LTA4H, FLII, RNF130, NBEAL2, ALDOA, NADK, MTMR3, IGF2R, APP, DDX17, HSPG2, MEGF9, ICAM3, ALOX5AP, DDX3Y, BAG6, CSDE1, MSN, CLCN7, RAB27A, SERINC1, HLA-A,
ANK1, SRSF5, S100A11, LRP10, BASP1, LSS, GBA1, MT-ND1, IRAK3, ID2, MED13L, TINAGL1, ANXA3, CORO1A, OLFM4, CCPG1, LIMD2, SEC16A, SCPEP1, RFLNB, HEXA, RCSD1, NOP53, GAA, APOBR,
LRRFIP1, TSPAN14, PIEZO1, HPGD, FNBP1, MT-CYB, UBC, CAPG, LRPAP1, MAP2K2, MSRB1, RNF149, HLA-C, SMARCA2, EIF4G2, TMSB4X, ACTG1, GABARAP, CANX, SKAP2, SLC40A1, BAZ2A, ITGB2, RTN4, PKM,
CSTA, CCDC88B, NUCB2, EEF2, FNDC3A, PPP2R5A, HLA-B, METTL9, DIAPH1, BTG1, PGD, SQSTM1, EIF4EBP2, MYADM, SH3BGRL3, JUP, NCF1B, PADI4, CLN3, NCF1, IFI30, DNM2, SORL1, TLR4, MYL12A,
DOCK11, MTRNR2L4, CLEC5A, NCOA4, CYFIP2, IRF2BP2, NCF2, LAPTM5, PRKCD, PRTN3, FLNA, TPT1, TIMP3, SLC22A5, TUBA1A, RAB3D, MT-ND2, PLD3, LYST, HSPA1A, TNFAIP2, STK10, RAB1A, ARHGEF2, CEBPD,
SRGN, SLC16A3, WBP2, PLEC, EVI2B, RNF24, ALOX5, ITM2B, MT-ND4L, NPL, PPT1, OAZ1, FCGRT, RGS19, PTK2B, PADI2, WASF2, TSC22D3, ITGA4, UGCG, NEU1, ACTB, BPI, PYGL

Down-regulated or lower (251):
RPSA, PPM1G, TUBA1C, FBL, RBMX, RPS6, DNAJA1, RPL35, HNRNPA2B1, DHCR24, RPS27, SYNCRIP, CFL1, H2AZ1, RPS23, PABPC1, SERF2, HSPD1, HINT1, PARK7, STMN1, PTMA, YWHAQ, UQCRH, PPIA,
RPL29, CHCHD2, RPS20, FUS, VDAC1, CCT4, RPL7, HNRNPU, ENO1, NPM1, PHB2, RPS8, MTCO1P12, CCT5, TUBB4B, CCT3, CLNS1A, PRDX1, RPL23AP42, TCP1, TXN, RPLP1, SNRPB, RPS17, RPL39,
POLR2E, GSTP1, EIF5A, RPS3A, RALY, TUBB2A, ILF2, UBB, RPS28, EEF1B2, CBX3, PA2G4, PTGES3, TUBA1B, MCM7, RPL9P8, PSMC1, HSPA5, TPSB2, BTN3A3, HNRNPK, RPL5, ANP32B, EIF3M, SNRPC,
SERBP1, HNRNPUL2, RPL19, RPL34, PFN1, TOMM6, KIT, XRCC5, RPL4, TMSB10, CCT8, RPL32, SET, MYL4, SLC25A21, RPS25, RPS14, HSPA9, EIF3I, RPL3, TUFM, HNRNPD, RMRP, HNRNPR, NAP1L1,
CCT2, ATP5MF, KPNA2, RPS26, RPS24, BANF1, RPL23A, RPL9, SOD1, CALM3, CD74, RPL21, CYCS, SNRPE, SFPQ, NUCKS1, RPS10, SSRP1, EIF4A1, EIF1AX, EEF1G, CACYBP, RPS15, RPL31, FAU,
SLC25A6, EIF3CL, TAGLN2, RPL30, RPS2, HNRNPAB, KARS1, IMPDH2, YBX1, MYC, RPL7A, RPL37A, TMEM97, RPL27, RPS15A, NASP, HMGA1, HNRNPM, GSTM1, UBA52, SRSF3, HNRNPC, RPL11, RPL27A, RPL38,
TRA2B, RPS21, XRCC6, HSPA8, ATP5F1A, MDH2, RAN, TPSAB1, RPL13A, GAPDH, HMGB1, RPL18, HSP90AB1, PAICS, RPL28, MT-CO3, CPA4, RPS5, CCT6A, CDK4, RPS4X, PARP1, HMGN2, LDHB, H2AX,
RPL26, HNRNPA1, CTNNBL1, RPS7, NUDC, RPS27A, RPS18, TRIM28, PPIB, TPI1, RPL6, RPL8, RPL12, GATA2, RSL24D1, NME2, HSPE1, FKBP4, RPL41, NME4, STIP1, RPS16, RPL15, HSP90B1, TOP2A,
RPL36, RPS11, S100A9, SRSF1, GSTM5, MTCO1P40, NONO, ATP5F1B, HBG1, HMGN1, YWHAE, AK2, HSPH1, CCT7, RPS3, RPL14, RPS9, CALM2, PDIA3, RPL23, GPNMB, TYMS, RPL35A, EEF1A1, MTND4P12,
HSP90AA1, PGAM4, PNMT, C1QBP, LDHA, RPL17, TAF15, RPL10A, RPL18A, RPL37, RPS29, RPS13, HNRNPL, SMC1A, RANBP1, PHB1, RPS19, RPLP0, RPLP2, GSTM3, NUCLEOLIN, ERH, EIF4H, MTATP6P1, HNRNPA3,
ATP5MC3

Gene set: EZH2 SHRNA PROE HUMAN GSE59089 RNASEQ
Study: GSE59089
